Organism: Saccharomyces cerevisiae
Source: BioGRID ORCS
Library: S. cerevisiae CRISPRi targeted library (Patil, 2021) (CRISPRi, inhibition, dCas9-Mxi repressor domain)
Format: Pool, positive and negative selection
Genes scored: 289
Analysis: EdgeR
Study: Gutmann F (2021), PMID 33568224

Hits (24):
- SFP1 (zinc-coordinating transcription factor SFP1): Log2FC -2.23
- YAP1 (DNA-binding transcription factor YAP1): Log2FC -2.14
- HRR25 (serine/threonine protein kinase HRR25): Log2FC -1.9
- HAA1 (Haa1p): Log2FC -1.67
- CLA4 (serine/threonine protein kinase CLA4): Log2FC -1.63
- HOG1 (mitogen-activated protein kinase HOG1): Log2FC -1.6
- PBS2 (mitogen-activated protein kinase kinase PBS2): Log2FC -1.4
- SPT15 (TATA-binding protein): Log2FC -1.35
- SCH9 (serine/threonine protein kinase SCH9): Log2FC -1.2
- CBF1 (Cbf1p): Log2FC -1.12
- CEP3 (Cep3p): Log2FC -1.09
- UGA3 (Uga3p): Log2FC -1.08
- FUS3 (mitogen-activated serine/threonine-protein kinase FUS3): Log2FC -1.07
- STE7 (mitogen-activated protein kinase kinase STE7): Log2FC -1.03
- CBK1 (serine/threonine protein kinase CBK1): Log2FC -1.03
- IPL1 (aurora kinase): Log2FC -0.936
- CDC15 (serine/threonine protein kinase CDC15): Log2FC -0.913
- HSF1 (stress-responsive transcription factor HSF1): Log2FC -0.904
- UME6 (DNA-binding transcriptional regulator UME6): Log2FC -0.708
- CKA2 (casein kinase 2 catalytic subunit CKA2): Log2FC -0.635
- TOR1 (phosphatidylinositol kinase-related protein kinase TOR1): Log2FC -0.612
- BUB1 (protein kinase BUB1): Log2FC 0.883
- SKO1 (Sko1p): Log2FC 0.988
- DOT6 (Dot6p): Log2FC 1.07

Screen: Increased/decreased fitness in the presence of hydrosylate in BY4743, Synthetic complete media + 10% hydrolysate
Repression of hit genes results in increased (positive logFC) or decreased (negative logFC) fitness
Cells: BY4743 (Saccharomyces cerevisiae)
Setup: Toxin Exposure, 25 Generations, Synthetic complete media + 10% hydrolysate
Phenotype: response to toxin
